Melatonin
Homo sapiens, Enrichr library LINCS L1000 Chem Pert Consensus Sigs

Set type: genes differentially expressed after treatment with a drug or compound
Resource: https://maayanlab.cloud/sigcom-lincs/#/Download

Up-regulated or higher (246):
ABHD10, ACTN1, ADAMDEC1, AGR2, ALCAM, ALDH1A2, ALDH3A1, AP1M2, APBB2, ARID4B, ARL4A, ASAP2, ASCL1, ATP10B, ATP6V1B2, AURKA, BEX1, BLMH, BRCA1, BUB1, C2CD5, CACNA1A, CAND1, CCL19, CCL8,
CCNA2, CCNB1, CCNF, CD200, CD27, CD38, CDC25A, CDC7, CDH1, CDH17, CDK1, CDKN2C, CEACAM5, CEP55, CHGB, CHI3L1, CHST2, CIAO3, CPE, CTSH, CXCL1, CXCL11, CXCL12, CXCL13, CXCL9,
CYP4B1, DACH1, DEK, DEPDC1, DKK1, DLGAP5, DNAJC12, DNAJC9, DTL, DUOX2, EMP2, ENOPH1, EPB41L4B, EPCAM, ERI2, ERLIN1, EXOSC4, EXOSC8, FABP1, FABP7, FAM171A1, FANCL, FCGBP, FEN1, FERMT1,
FGG, FKBP4, FOXM1, FRZB, FUS, FUT8, GBP1, GCH1, GINS2, GMDS, GPA33, GPHN, GPM6B, GPX2, GRIA2, HAUS4, HBB, HMGCS2, HNMT, HNRNPA3, HNRNPD, HNRNPH3, HNRNPM, HOXC6, HPCAL1,
HPGD, HSD11B2, HSP90AA1, HSPD1, HSPH1, ID1, IGFBP5, IL33, ITGA6, ITGB1BP1, KCNN4, KCTD14, KIF11, KIF15, KIF18B, KIF20A, KRT19, KRT7, LBR, LCK, LEF1, LGR5, LMNB1, LMO3, LMO4,
LTF, LY75, LYST, LYZ, MAMLD1, MAP4K4, MARCKS, MARCKSL1, MCM2, MCM3, MCM6, MECOM, MGP, MMP12, MMP3, MMP9, MNDA, MRPS16, MSH2, MYB, NAAA, NCAPG, NDC80, NEBL, NEIL3,
NEK2, NFIB, NME4, NOC3L, NOP56, NPM3, NR2F1, OLFM4, P2RY13, PALLD, PANK2, PBX1, PCDH9, PCGF2, PCNA, PCP4, PDSS1, PDZK1IP1, PDZRN3, PKIA, PLAC8, PLCB4, PLEK2, PLS3, PNMA1,
POLE2, POU2AF1, PRKCB, PRPH, PRSS3, PSRC1, PTGER3, PUM2, PYGB, RARRES1, RCAN1, RFC3, RFC4, RFC5, RIMS3, ROCK2, RPIA, RRM1, RRS1, RUBCNL, S100P, SCG2, SELENBP1, SERBP1, SERPINA1,
SERPINB9, SERPING1, SET, SFRP1, SHCBP1, SLC37A4, SLC39A4, SLC5A6, SLC7A1, SLIT2, SLPI, SNAP25, SORD, SOX9, SPC25, SPINT2, SPOCK2, SPP1, SRSF6, SRSF7, STUB1, SUPT16H, TBC1D1, TBC1D9, TCFL5,
TCN1, TENT5A, TESC, TFF1, TIA1, TMEM158, TOP2A, TOX3, TRIB2, TRMT5, TSPAN8, TYMS, UBE2C, UBL3, USP7, VSNL1, WEE1, WSB2, YWHAH, YWHAQ, ZWINT

Down-regulated or lower (247):
SLC22A1, MCL1, LDHB, TMEM259, SRGN, RUNX3, PMM2, LYPLA1, IFI27, EDN1, TP53BP2, SGK1, KRT23, BNIP3, USP3, RIDA, GPC4, CD52, ARMCX3, ADM, PER1, IFI6, RAB9A, ZNF281, TUFT1,
WFS1, CDKN1A, PXDN, SMURF1, HSPA1A, SLC7A5, ZNF331, FAM110B, PLD3, C9, SST, BBX, MCOLN1, GPR37, SDS, LGALS1, F2RL1, MAP3K7CL, KDM3A, PYGM, HILPDA, FSD1, ABCC4, PPP1R15A, SERPINB2,
IFITM2, IL6R, TMEM45A, RABAC1, GADD45A, PMAIP1, PKM, NAPA, GPER1, NFIL3, FOXO4, ARPP19, NUSAP1, TGFB1, CD74, VNN1, HOMER3, E2F2, GSTP1, DNAJB9, THBS2, AQP3, PTGS2, KRT6A, GOLGB1,
ZFP36, KRT14, FIS1, KLF9, ALDH8A1, WBP2, YPEL5, COXFA4L2, MRPS30, ZBTB43, LYPD3, TIPARP, CFH, BEX4, RIT1, ABCA8, MYOM1, CRABP2, ISG15, CD9, IFIT1, SC5D, PTPRE, MFAP2, GLRX,
NPC1, SAR1B, FHL1, KLF10, SDCBP, INSIG1, IRF9, CLEC3B, GOLT1B, SFN, CDH6, SPON2, DMPK, IFITM1, SPRR1B, RNF139, CYTH2, RLN2, BAX, ATF3, ETNK1, ANXA1, TNFRSF10B, NAMPT, SOD2,
SPINK2, NPR3, RAB11FIP1, DLD, FRMD4B, TSC22D3, AREG, PRDX2, WDR45B, SLC1A1, ANPEP, ARMCX1, UBE2B, DPP4, PLTP, COG5, ADRB2, CXCL8, THBS1, KLHL21, NOTCH2NLA, CSRP2, PRG4, IER5, RNASE1,
UGT2B4, SPAG9, IDS, KDELR1, SLCO3A1, TMEM165, RGCC, FN1, WDR45, AKAP9, DYNLT1, CD55, HECA, SNAP23, C6, TNFAIP3, DAB2, CA2, PLAUR, LY6E, DOCK4, PPBP, RORA, HPN, SIK1,
FADS3, GPR88, GPR183, IFNGR1, DSE, CRP, WIPI1, KRT17, FGFR3, CPB1, JUNB, TAGLN2, CDKN1C, HOXB2, RPS6KA2, COPE, DAPK1, PFKFB3, CIB1, DEPTOR, SLC4A4, VEGFA, PTHLH, MYBPC1, MOAP1,
ETNPPL, FOSL2, VPS72, FBN2, MAFF, MAP1LC3B, AAMDC, GABARAPL1, MOSPD1, CREM, STAB1, ZBTB35, MN1, BCAT1, TIMP1, RELB, ANKRD11, SLC2A3, BSG, ISCA1, HLA-B, HMG20B, SERPINA3, PIEZO2, ATP6V1G1,
DDIT4, EFNA1, IPO13, EVI2A, SESN1, CD36, HOPX, SH3BGRL3, IL1A, JMJD6, HBP1, HOXD1, PPP2R3A, NR4A2, YIPF3, CLDND1, TRAM1, SARAF, RTN2, PBXIP1, TOB1, IRF7
